BRD-K68191783_-666_HEPG2_6.0_h_10.0_um
Homo sapiens, Harmonizome dataset LINCS L1000 CMAP Signatures of Differentially Expressed Genes for Small Molecules

Set type: small molecule perturbation
Association: gene-small molecule associations by differential expression of gene following small molecule perturbation
Measurement: gene expression by L1000 assay

Increased expression (79):
- KIF20A (kinesin family member 20A)
- SLC4A4 (solute carrier family 4 member 4)
- HSPA2 (heat shock protein family A (Hsp70) member 2)
- STAT1 (signal transducer and activator of transcription 1)
- IGFBP5 (insulin like growth factor binding protein 5)
- HMGB3 (high mobility group box 3)
- PACSIN3 (protein kinase C and casein kinase substrate in neurons 3)
- CDH1 (cadherin 1)
- 1060P11.3
- MELK (maternal embryonic leucine zipper kinase)
- SLC26A2 (solute carrier family 26 member 2)
- PNISR (PNN interacting serine and arginine rich protein)
- WIPF1 (WAS/WASL interacting protein family member 1)
- TUSC3 (tumor suppressor candidate 3)
- FMR1 (fragile X messenger ribonucleoprotein 1)
- TWF1 (twinfilin actin binding protein 1)
- PAM (peptidylglycine alpha-amidating monooxygenase)
- CHN1 (chimerin 1)
- LGR5 (leucine rich repeat containing G protein-coupled receptor 5)
- LIMCH1 (LIM and calponin homology domains 1)
- UBE2A (ubiquitin conjugating enzyme E2 A)
- TTC17 (tetratricopeptide repeat domain 17)
- TPPP3 (tubulin polymerization promoting protein family member 3)
- DCK (deoxycytidine kinase)
- IFI27 (interferon alpha inducible protein 27)
- BRD8 (bromodomain containing 8)
- CTSK (cathepsin K)
- AMFR (autocrine motility factor receptor)
- PLAAT4 (phospholipase A and acyltransferase 4)
- RUFY3 (RUN and FYVE domain containing 3)
- LYST (lysosomal trafficking regulator)
- IFIT1 (interferon induced protein with tetratricopeptide repeats 1)
- SLC39A8 (solute carrier family 39 member 8)
- ABHD6 (abhydrolase domain containing 6, acylglycerol lipase)
- MYO6 (myosin VI)
- COL15A1 (collagen type XV alpha 1 chain)
- TSPAN7 (tetraspanin 7)
- TCFL5 (transcription factor like 5)
- PRAME (PRAME nuclear receptor transcriptional regulator)
- SAMSN1 (SAM domain, SH3 domain and nuclear localization signals 1)
- FGFR3 (fibroblast growth factor receptor 3)
- PLEKHA5 (pleckstrin homology domain containing A5)
- WNT5A (Wnt family member 5A)
- CRYZ (crystallin zeta)
- ASPM (assembly factor for spindle microtubules)
- RSRP1 (arginine and serine rich protein 1)
- BASP1 (brain abundant membrane attached signal protein 1)
- AKR7A2 (aldo-keto reductase family 7 member A2)
- NDP (norrin cystine knot growth factor NDP)
- NPY (neuropeptide Y)
- FLRT2 (fibronectin leucine rich transmembrane protein 2)
- CCND2 (cyclin D2)
- GRIA2 (glutamate ionotropic receptor AMPA type subunit 2)
- ADH5 (alcohol dehydrogenase 5 (class III), chi polypeptide)
- PSIP1 (PC4 and SRSF1 interacting protein 1)
- C1S (complement C1s)
- RHOBTB3 (Rho related BTB domain containing 3)
- CHN2 (chimerin 2)
- MAP7 (microtubule associated protein 7)
- CGA (glycoprotein hormones, alpha polypeptide)
- ITM2A (integral membrane protein 2A)
- RGS1 (regulator of G protein signaling 1)
- ABCA1 (ATP binding cassette subfamily A member 1)
- GNG11 (G protein subunit gamma 11)
- PCLAF (PCNA clamp associated factor)
- PIKFYVE (phosphoinositide kinase, FYVE-type zinc finger containing)
- ITGB1 (integrin subunit beta 1)
- CENPU (centromere protein U)
- PHYH (phytanoyl-CoA 2-hydroxylase)
- SATB2 (SATB homeobox 2)
- TARBP1 (tRNA guanosine 2 -O-methyltransferase TARBP1)
- VIM (vimentin)
- SCN3A (sodium voltage-gated channel alpha subunit 3)
- MGAT2 (alpha-1,6-mannosyl-glycoprotein 2-beta-N-acetylglucosaminyltransferase)
- TPD52L1 (TPD52 like 1)
- TFF3 (trefoil factor 3)
- OPN3 (opsin 3)
- COBL (cordon-bleu WH2 repeat protein)
- BLTP1 (bridge-like lipid transfer protein family member 1)

Decreased expression (74):
- PRR7 (proline rich 7, synaptic)
- PDIA3 (protein disulfide isomerase family A member 3)
- SERPINE1 (serpin family E member 1)
- CSTA (cystatin A)
- CXCL8 (C-X-C motif chemokine ligand 8)
- EEF1A2 (eukaryotic translation elongation factor 1 alpha 2)
- PHLDA2 (pleckstrin homology like domain family A member 2)
- TEAD4 (TEA domain transcription factor 4)
- PDAP1 (PDGFA associated protein 1)
- BCL6 (BCL6 transcription repressor)
- ZMAT3 (zinc finger matrin-type 3)
- CTSD (cathepsin D)
- IGHM (immunoglobulin heavy constant mu)
- HBEGF (heparin binding EGF like growth factor)
- SF1 (splicing factor 1)
- ADRM1 (ADRM1 26S proteasome ubiquitin receptor)
- THBS1 (thrombospondin 1)
- COL1A1 (collagen type I alpha 1 chain)
- TGOLN2 (trans-golgi network protein 2)
- IER3 (immediate early response 3)
- FPGS (folylpolyglutamate synthase)
- CCDC85B (coiled-coil domain containing 85B)
- ALDOA (aldolase, fructose-bisphosphate A)
- DUSP6 (dual specificity phosphatase 6)
- ICAM1 (intercellular adhesion molecule 1)
- ZYX (zyxin)
- PHLDA1 (pleckstrin homology like domain family A member 1)
- CHI3L1 (chitinase 3 like 1)
- CRIP2 (cysteine rich protein 2)
- PUF60 (poly(U) binding splicing factor 60)
- SMARCD2 (SWI/SNF related BAF chromatin remodeling complex subunit D2)
- CRK (CRK proto-oncogene, adaptor protein)
- FASN (fatty acid synthase)
- TPM4 (tropomyosin 4)
- MYBL2 (MYB proto-oncogene like 2)
- FUS (FUS DNA/RNA binding protein)
- LYZ (lysozyme)
- FHL1 (four and a half LIM domains 1)
- UBE2G2 (ubiquitin conjugating enzyme E2 G2)
- ZFP36L2 (ZFP36 like 2 zinc finger CCCH-type)
- SPRED2 (sprouty related EVH1 domain containing 2)
- BAX (BCL2 associated X, apoptosis regulator)
- ARHGDIA (Rho GDP dissociation inhibitor alpha)
- HSPB1 (heat shock protein family B (small) member 1)
- AKIRIN1 (akirin 1)
- RBP4 (retinol binding protein 4)
- VCAN (versican)
- GRWD1 (glutamate rich WD repeat containing 1)
- SOX4 (SRY-box transcription factor 4)
- EIF4B (eukaryotic translation initiation factor 4B)
- CDC42 (cell division cycle 42)
- RNH1 (ribonuclease/angiogenin inhibitor 1)
- RRP12 (ribosomal RNA processing 12 homolog)
- RELA (RELA proto-oncogene, NF-kB subunit)
- STIP1 (stress induced phosphoprotein 1)
- AKAP12 (A-kinase anchoring protein 12)
- SOX9 (SRY-box transcription factor 9)
- FOSL1 (FOS like 1, AP-1 transcription factor subunit)
- ACTN1 (actinin alpha 1)
- IL7R (interleukin 7 receptor)
- SRSF6 (serine and arginine rich splicing factor 6)
- C7 (complement C7)
- CSK (C-terminal Src kinase)
- C6orf62 (chromosome 6 open reading frame 62)
- LRRFIP1 (LRR binding FLII interacting protein 1)
- CDC25A (cell division cycle 25A)
- PECAM1 (platelet and endothelial cell adhesion molecule 1)
- PRPF19 (pre-mRNA processing factor 19)
- LTBP3 (latent transforming growth factor beta binding protein 3)
- LOX (lysyl oxidase)
- SLC16A3 (solute carrier family 16 member 3)
- CCN2 (cellular communication network factor 2)
- DLST (dihydrolipoamide S-succinyltransferase)
- IGHD (immunoglobulin heavy constant delta)
